# CPC011 VCAP 24H-altanserin hydrochloride-10.0

Organism: Homo sapiens
Source: Enrichr library LINCS L1000 Chem Pert
Set type: genes differentially expressed after treatment with a drug or compound
Resource: https://clue.io/

Up-regulated or higher (15):
ADAMTS8, ADH5, ARHGAP35, CA12, CBFA2T2, CDK10, CYP2A7, ECEL1, EDNRB, GAR1, GHR, NAXD, NOTCH1, PROS1, ZRSR2

Down-regulated or lower (12):
MACF1 ZXDC NPHS1 NPHS2 CCNC HFE EHD3 ARFGAP1 DLGAP2 KIR3DL1 ATP6V0A1 ANKRD12
